# CALB1

Organism: Homo sapiens
Source: Harmonizome dataset CM4AI KOLF21J CRISPRi Gene Perturbation Atlas
Set type: gene perturbation
Association: gene-gene perturbation associations by differential expression of gene A following perturbation of gene B
Measurement: gene expression by RNA-seq

calbindin 1, 28kDa. The protein encoded by this gene is a member of the calcium-binding protein superfamily that includes calmodulin and troponin C. Originally described as a 27 kDa protein, it is now known to be a 28 kDa protein. It contains four active calcium-binding domains, and has two modified domains that are thought to have lost their calcium binding capability. This protein is thought to buffer entry of calcium upon stimulation of glutamate receptors. Depletion of this protein was noted in patients with Huntington disease. [provided by RefSeq, Jan 2015] (NCBI Entrez Gene Database, 793)

Increased expression (249):
FBXO40, SPP2, GLB1L, BMP2, CHRFAM7A, SUSD2, SCN10A, GIPR, DRP2, TBX10, LMNTD2, PNCK, HPX, ADGRG1, MILR1, RAD21L1, CHRNB2, SERPINB2, DUSP13B, CCDC83, CLEC4G, NIPSNAP3B, DMP1, CCL5, SH2D6,
OSR2, PCDHB8, WNT3A, HES7, PNMA5, ERN2, PCDHGB3, TBX18, AZGP1, CYP4A11, HBA1, RGPD4, PAX7, B3GNT8, PTGS2, LGALS2, MYO1G, ITGB1BP2, CYP7A1, MPP4, RXRG, HEPHL1, MISP, PSCA, SLC15A5,
RSPO3, SHCBP1L, TAL2, SFTPB, C9orf152, MS4A15, NHLRC4, ARSH, PCDHB1, DRC5, GIPC3, PTH1R, ROPN1L, DNAAF1, TSPAN1, GATA1, FAM107A, PABPC1L2B, MPPED1, STING1, DERPC, TEKTL1, SPATA31H1, HSFX4, PRRT1B,
LOC122526780, TMEM272, DNAAF6, CFAP206, HJV, CATSPERH, C7, CCR9, IZUMO1, LBHD1, SPOCK2, CARD18, FGD2, FAM167B, WDR87, NANOS2, PON1, KLHL33, PCDHB10, PIWIL1, SCN7A, APOBEC1, SLAMF1, TPTE, TLR8,
TMEM235, CKM, OLAH, RAX, EVI2A, CXCR4, NANOGNB, POU1F1, CAMK2B, TBC1D10C, GOLGA6C, NPFFR1, CBX8, C12orf60, GRK1, PALMD, CCDC154, KCNK3, AKR1B10, GRIN1, CYP26B1, ZNF541, POF1B, CAGE1, C2CD4B,
NT5DC4, CLEC9A, OTOP2, RIIAD1, CCNI2, TYR, MEIS1, ADAM12, LY96, CTXN2, VWA3B, LYL1, ISLR, KRT3, P2RX3, P2RX1, CATIP, PRR35, GAL3ST2, CYBB, PSMA8, BCAS1, TMEM86B, TBC1D26, PITX1,
C9orf50, TMEM86A, CYP2C19, GLT6D1, RNASE1, CCDC87, GH2, IER5L, PITX3, TGM3, ANKRD30A, TLDC2, GCSAML, CLEC7A, PMP2, IL37, FUT3, HS3ST6, OR9Q1, CMTM5, FGF7, STOML3, NUTM2B, SLCO2A1, GLI4,
CNTD1, LRRC8E, NALF1, ZNF385B, RGS6, HLF, CLASP2, ZKSCAN7, DECR2, TOX, YWHAE, CYB5D2, UPP1, CRABP2, OAT, MON2, MEIS2, SNPH, GC, LMNTD1, CD7, C19orf85, SV2B, CALHM2, SMCO2,
MIXL1, SPDYE12, MSMP, CSTF2T, BIRC2, CFAP97D2, GPRASP3, LYRM4, PRR14L, CCDC159, RANGRF, PDE9A, B4GALT6, FICD, EXOSC2, GPS2, SLMAP, H2AC11, CDC42BPA, DRC2, HSDL1, MAPRE2, ARFIP2, IP6K2, PRDM15,
SLC35G1, AP4S1, NADK2, MRTFA, FRMD6, IRF3, MKNK1, RBL1, FAM219B, RBM26, LARGE1, TMCC2, PRKCZ, LOX, N4BP1, SLC25A30, RANBP3, CDKL5, PTRHD1, ZNF354B, LINGO2, PHF20, LRRC37A3, INHBA

Decreased expression (105):
- PIK3IP1 (phosphoinositide-3-kinase interacting protein 1)
- COMMD3 (COMM domain containing 3)
- TULP2 (TUB like protein 2)
- H2AC4 (H2A clustered histone 4)
- KCND3 (potassium voltage-gated channel subfamily D member 3)
- KIF1C-AS1 (KIF1C antisense RNA 1)
- AP4B1 (adaptor related protein complex 4 subunit beta 1)
- SYCP3 (synaptonemal complex protein 3)
- NBPF10 (NBPF member 10)
- ZNF772 (zinc finger protein 772)
- MGAT5B (alpha-1,6-mannosylglycoprotein 6-beta-N-acetylglucosaminyltransferase B)
- ANKRD13A (ankyrin repeat domain 13A)
- SUV39H1 (SUV39H1 histone lysine methyltransferase)
- NFATC2 (nuclear factor of activated T cells 2)
- TJP3 (tight junction protein 3)
- TBC1D12 (TBC1 domain family member 12)
- CBY3 (chibby family member 3)
- PROC (protein C, inactivator of coagulation factors Va and VIIIa)
- KISS1R (KISS1 receptor)
- ARHGEF38 (Rho guanine nucleotide exchange factor 38)
- RNASE4 (ribonuclease A family member 4)
- IL18R1 (interleukin 18 receptor 1)
- S100B (S100 calcium binding protein B)
- FMO1 (flavin containing dimethylaniline monoxygenase 1)
- EMILIN1 (elastin microfibril interfacer 1)
- PARP10 (poly(ADP-ribose) polymerase family member 10)
- IL23A (interleukin 23 subunit alpha)
- GJA4 (gap junction protein alpha 4)
- BEST2 (bestrophin 2)
- OR10A2 (olfactory receptor family 10 subfamily A member 2)
- LMO1 (LIM domain only 1)
- TUBA3D (tubulin alpha 3d)
- C3orf80 (chromosome 3 open reading frame 80)
- C6orf58 (chromosome 6 open reading frame 58)
- LRG1 (leucine rich alpha-2-glycoprotein 1)
- TRPV2 (transient receptor potential cation channel subfamily V member 2)
- CD79B (CD79b molecule)
- IL17C (interleukin 17C)
- CD80 (CD80 molecule)
- SMKR1 (small lysine rich protein 1)
- CD200R1 (CD200 receptor 1)
- GP1BA (glycoprotein Ib platelet subunit alpha)
- LMX1B (LIM homeobox transcription factor 1 beta)
- GREP1 (glycine rich extracellular protein 1)
- TIGD3 (tigger transposable element derived 3)
- OLFML1 (olfactomedin like 1)
- HSF4 (heat shock transcription factor 4)
- SIGLEC11 (sialic acid binding Ig like lectin 11)
- KLK5 (kallikrein related peptidase 5)
- CIMAP2 (ciliary microtubule associated protein 2)
- SERINC4 (serine incorporator 4)
- DAPL1 (death associated protein like 1)
- CFAP126 (cilia and flagella associated protein 126)
- SFRP5 (secreted frizzled related protein 5)
- CNGB3 (cyclic nucleotide gated channel subunit beta 3)
- NQO2 (N-ribosyldihydronicotinamide:quinone dehydrogenase 2)
- SOX8 (SRY-box transcription factor 8)
- C2 (complement C2)
- SLC35B4 (solute carrier family 35 member B4)
- EEF1E1 (eukaryotic translation elongation factor 1 epsilon 1)
- SSUH2 (ssu-2 homolog)
- ZNF570 (zinc finger protein 570)
- TMEM131 (transmembrane protein 131)
- SEPTIN6 (septin 6)
- AGAP3 (ArfGAP with GTPase domain, ankyrin repeat and PH domain 3)
- GHDC (GH3 domain containing)
- FOXO6 (forkhead box O6)
- MYOZ1 (myozenin 1)
- GGTA1 (glycoprotein alpha-galactosyltransferase 1 (inactive))
- TMEM17 (transmembrane protein 17)
- PRSS50 (serine protease 50)
- KCTD21 (potassium channel tetramerization domain containing 21)
- SLX4 (SLX4 structure-specific endonuclease subunit)
- NBPF26 (NBPF member 26)
- PLD5 (phospholipase D family member 5)
- SDHAF4 (succinate dehydrogenase complex assembly factor 4)
- BNIP3L (BCL2 interacting protein 3 like)
- SPATA32 (spermatogenesis associated 32)
- ABCB10 (ATP binding cassette subfamily B member 10)
- TMEM171 (transmembrane protein 171)
- EPS8L2 (EPS8 signaling adaptor L2)
- PDE4B (phosphodiesterase 4B)
- CLDN23 (claudin 23)
- SFTPD (surfactant protein D)
- SGCZ (sarcoglycan zeta)
- PEX11B (peroxisomal biogenesis factor 11 beta)
- YPEL4 (yippee like 4)
- TTC39A (tetratricopeptide repeat domain 39A)
- CTPS2 (CTP synthase 2)
- SH3BP5 (SH3 domain binding protein 5)
- UBXN1 (UBX domain protein 1)
- REEP3 (receptor accessory protein 3)
- CELSR3 (cadherin EGF LAG seven-pass G-type receptor 3)
- ZNF569 (zinc finger protein 569)
- KIF5A (kinesin family member 5A)
- RUFY1 (RUN and FYVE domain containing 1)
- RPS19 (ribosomal protein S19)
- ALG8 (ALG8 alpha-1,3-glucosyltransferase)
- COL28A1 (collagen type XXVIII alpha 1 chain)
- SAMHD1 (SAM and HD domain containing deoxynucleoside triphosphate triphosphohydrolase 1)
- L3HYPDH (trans-L-3-hydroxyproline dehydratase)
- POFUT3 (protein O-fucosyltransferase 3)
- HYCC1 (hyccin PI4KA lipid kinase complex subunit 1)
- ILK (integrin linked kinase)
- SLC12A2 (solute carrier family 12 member 2)
